Gene set: CPC013 HEPG2 6H-BRD-K15592317-10.0
Species: Homo sapiens
Database: Enrichr library LINCS L1000 Chem Pert
Set type: genes differentially expressed after treatment with a drug or compound
Resource: https://clue.io/

Up-regulated or higher (57):
- BNC2 (basonuclin zinc finger protein 2)
- ASRGL1 (asparaginase and isoaspartyl peptidase 1)
- NEMP1 (nuclear envelope integral membrane protein 1)
- FAM149B1 (family with sequence similarity 149 member B1)
- INVS (inversin)
- ATP6V1E1 (ATPase H+ transporting V1 subunit E1)
- ALDH3A1 (aldehyde dehydrogenase 3 family member A1)
- COQ8A (coenzyme Q8A)
- DEPDC1 (DEP domain containing 1)
- CRLF2 (cytokine receptor like factor 2)
- IPO7 (importin 7)
- HAVCR1 (hepatitis A virus cellular receptor 1)
- CALD1 (caldesmon 1)
- IKZF1 (IKAROS family zinc finger 1)
- DTNA (dystrobrevin alpha)
- KIF5C (kinesin family member 5C)
- ADAMTS8 (ADAM metallopeptidase with thrombospondin type 1 motif 8)
- NALF1 (NALCN channel auxiliary factor 1)
- CACNB1 (calcium voltage-gated channel auxiliary subunit beta 1)
- ITGA2B (integrin subunit alpha 2b)
- ELAC2 (elaC ribonuclease Z 2)
- RPAP1 (RNA polymerase II associated protein 1)
- APOO (apolipoprotein O)
- HSD17B11 (hydroxysteroid 17-beta dehydrogenase 11)
- LGI1 (leucine rich glioma inactivated 1)
- BPESC1 (blepharophimosis, epicanthus inversus and ptosis candidate 1)
- EHMT1 (euchromatic histone lysine methyltransferase 1)
- CDK1 (cyclin dependent kinase 1)
- HDAC6 (histone deacetylase 6)
- DNAJB4 (DnaJ heat shock protein family (Hsp40) member B4)
- NOC2L (NOC2 like nucleolar associated transcriptional repressor)
- DKK3 (dickkopf Wnt signaling pathway inhibitor 3)
- HAUS5 (HAUS augmin like complex subunit 5)
- HNF4A (hepatocyte nuclear factor 4 alpha)
- NTRK2 (neurotrophic receptor tyrosine kinase 2)
- CROCC (ciliary rootlet coiled-coil, rootletin)
- BLVRB (biliverdin reductase B)
- ERG (ETS transcription factor ERG)
- CCL5 (C-C motif chemokine ligand 5)
- DENND5B (DENN domain containing 5B)
- RBM15B (RNA binding motif protein 15B)
- CD6 (CD6 molecule)
- B3GALT1 (beta-1,3-galactosyltransferase 1)
- SH3BP5 (SH3 domain binding protein 5)
- AP1S1 (adaptor related protein complex 1 subunit sigma 1)
- GRWD1 (glutamate rich WD repeat containing 1)
- ARHGEF7 (Rho guanine nucleotide exchange factor 7)
- CARMIL1 (capping protein regulator and myosin 1 linker 1)
- DNAJC12 (DnaJ heat shock protein family (Hsp40) member C12)
- IMPG1 (interphotoreceptor matrix proteoglycan 1)
- NOSIP (nitric oxide synthase interacting protein)
- HTR5A (5-hydroxytryptamine receptor 5A)
- BCLAF1 (BCL2 associated transcription factor 1)
- VHL (von Hippel-Lindau tumor suppressor)
- JPT2 (Jupiter microtubule associated homolog 2)
- FAM153A (family with sequence similarity 153 member A)
- CHCHD7 (coiled-coil-helix-coiled-coil-helix domain containing 7)

Down-regulated or lower (47):
- CCL8 (C-C motif chemokine ligand 8)
- DBP (D-box binding PAR bZIP transcription factor)
- BRF2 (BRF2 general transcription factor IIIB subunit)
- GJD2 (gap junction protein delta 2)
- PLSCR1 (phospholipid scramblase 1)
- ASGR2 (asialoglycoprotein receptor 2)
- BAD (BCL2 associated agonist of cell death)
- AKT3 (AKT serine/threonine kinase 3)
- PTK2B (protein tyrosine kinase 2 beta)
- HBB (hemoglobin subunit beta)
- LHX1 (LIM homeobox 1)
- HTR3A (5-hydroxytryptamine receptor 3A)
- CPEB1 (cytoplasmic polyadenylation element binding protein 1)
- MARS1 (methionyl-tRNA synthetase 1)
- CRYZ (crystallin zeta)
- ADGRE3 (adhesion G protein-coupled receptor E3)
- FNDC3A (fibronectin type III domain containing 3A)
- CLEC7A (C-type lectin domain containing 7A)
- CACNA1A (calcium voltage-gated channel subunit alpha1 A)
- PRMT8 (protein arginine methyltransferase 8)
- CYP1A1 (cytochrome P450 family 1 subfamily A member 1)
- EYA3 (EYA transcriptional coactivator and phosphatase 3)
- CUL4B (cullin 4B)
- IL6ST (interleukin 6 cytokine family signal transducer)
- UBE2J1 (ubiquitin conjugating enzyme E2 J1)
- C6orf62 (chromosome 6 open reading frame 62)
- ARNT2 (aryl hydrocarbon receptor nuclear translocator 2)
- PIK3R3 (phosphoinositide-3-kinase regulatory subunit 3)
- CDK2AP1 (cyclin dependent kinase 2 associated protein 1)
- FERMT2 (FERM domain containing kindlin 2)
- TRPM3 (transient receptor potential cation channel subfamily M member 3)
- ASGR1 (asialoglycoprotein receptor 1)
- JMJD7 (jumonji domain containing 7)
- TMCO1 (transmembrane and coiled-coil domains 1)
- CPNE6 (copine 6)
- CFAP68 (cilia and flagella associated protein 68)
- ETF1 (eukaryotic translation termination factor 1)
- BBLN (bublin coiled coil protein)
- ICAM3 (intercellular adhesion molecule 3)
- LINC00574 (long independently transcribed non-coding RNA 574)
- GRM4 (glutamate metabotropic receptor 4)
- TGFBR2 (transforming growth factor beta receptor 2)
- AIMP2 (aminoacyl tRNA synthetase complex interacting multifunctional protein 2)
- ARHGAP33 (Rho GTPase activating protein 33)
- BBS4 (Bardet-Biedl syndrome 4)
- EPS15 (epidermal growth factor receptor pathway substrate 15)
- DR1 (down-regulator of transcription 1)
